Set: CPC001 HCC515 24H-dichlorobenzamil-10.0
Species: Homo sapiens
Database: Enrichr library LINCS L1000 Chem Pert
Set type: genes differentially expressed after treatment with a drug or compound
Resource: https://clue.io/

Up-regulated or higher (168):
ABCB6, ABI2, ABL1, ACD, AHCYL2, AKAP8, ANXA2P1, ANXA2P2, ARID4B, ASPN, ASRGL1, ATP6V0A1, ATP6V0E1, BTF3P11, CAPN10, CAPN7, CAPRIN1, CAST, CBLL1, CCKAR, CCL25, CD4, CDH3, CDK4, CDK7,
CDV3, CEP76, COPS7B, CPD, CPOX, CRBN, CREB1, CROCCP3, CRYGB, CRYGC, CXCL11, CYLD, CYP2E1, CYP2R1, DBI, DBP, DDX4, DEFB1, DNM1L, DNMT1, DTL, DTNA, EI24, ELP4, EPHX2,
FAM182B, FBXO24, FGFR4, FOXM1, FRS2, FSD1, GBE1, GNAT1, GRIK1, GTPBP8, HAVCR1, HIGD1B, HIGD2A, HK2, HSPA13, HUS1, IER3, IFT81, IGF1R, IGHM, IGHMBP2, IL22RA1, INF2, ING1, IRS4,
ITGA2B, ITGA4, ITGB1BP1, ITGBL1, ITPK1, ITPR2, JAK3, JPT2, KAZN, KCNC3, KCNJ5, KCNQ1, KCNQ2, KDM4A, LGALS8, LIMK2, LMO4, LSM14A, MAB21L1, MACIR, MAGOHB, MAP7D3, MARS1, MLEC, MOG,
MPP3, MPZL1, MSX1, NAXD, NCAPD2, NFKBIB, NOTCH1, NOX1, NPAS2, NPEPL1, NPRL3, NPY, NR0B1, NR0B2, NR3C1, NR4A1, NRXN2, OAT, P2RY13, PCBD1, PDLIM4, PHKA1, PKLR, PKP3, PLCE1,
POGLUT2, PPP1CA, PRAF2, PRDM10, PRDM16, PRNP, PSG3, RBKS, REEP4, RELB, RPA1, RPAIN, RREB1, RRP1B, RTN3, SFRP1, SIGLEC8, SMC1A, SNX11, SOS2, STK10, SYNRG, TAF6, TAPBPL, TAX1BP1,
TBC1D1, TCF12, TCP11L1, TIMP3, TJAP1, TM4SF1, TM6SF1, TNFRSF11B, TRIM13, WSB1, XK, XPNPEP1, YME1L1, ZBTB24, ZNF783, ZNHIT2, ZNHIT6, ZSCAN32

Down-regulated or lower (104):
AAK1, ABHD5, ADAM3A, ADAMTS7, ADCY2, ADCY3, ADRB2, AKR1C1, ALDH6A1, ALOX12, AMD1, AP1M2, APC2, APOA1, APOC4, ARHGAP35, ARTN, ASGR2, ATF4, ATP6V1D, ATXN7L1, AURKA, B4GALT7, BRAP, BTC,
C19orf53, C6orf62, CACNA1I, CASP10, CCND2, CCNF, CD59, CD86, CEBPE, CENPS, CIAO3, CIB2, CNOT4, COBLL1, COL5A1, COL8A1, CPNE6, CTBP2, DCAKD, DFFB, DHRS2, DNAAF2, DPYD, DSCR4, DUSP3,
EED, EGFR, ERG, ESRRA, ESS2, EXT2, FAM13A, FAM215A, FERMT2, FOLH1, FOXJ3, GGTLC2, GHITM, GIP, GMIP, GOLGB1, GTPBP4, GUCY1A2, H3C11, HAMP, HCG4B, HFE, HHEX, HLA-DMA, HMGCS1,
HROB, IGFBP2, IGL, KDELR2, MRGBP, NOLC1, NOP14-AS1, NTRK2, NUP133, PRB1, PSMC6, PTGS1, PTK2B, PVRIG, QTMAN, RPN1, RRN3, SIRT5, SMC4, SPX, STAT5B, TGFBR2, TRAM2, WDR83OS, YJU2,
ZNF821, ZNF83, ZNF862, ZNF91
